# Levamisole

Organism: Homo sapiens
Source: Enrichr library LINCS L1000 Chem Pert Consensus Sigs
Set type: genes differentially expressed after treatment with a drug or compound
Resource: https://maayanlab.cloud/sigcom-lincs/#/Download

Up-regulated or higher (247):
ABCC5, ACSL1, ACTG2, ADAM23, ADAM8, ADGRG2, ADGRL2, ALOX15B, ALOX5, ANO1, ANOS1, APMAP, ARG1, ARHGDIB, ARHGEF10, ASPM, ASPN, ATAD2, AURKB, AZGP1, BCHE, BGN, BICD1, BNC2, BRIP1,
C7, CALCA, CANT1, CASP2, CCDC86, CCL19, CCNF, CD320, CD93, CDH2, CEACAM8, CENPF, CFP, CHN2, CILP, CLEC11A, CLEC7A, COL10A1, COL11A1, COL16A1, COL3A1, COL4A1, CRIP1, CUX1, DACT1,
DEFA4, DES, DLD, DMD, DMTF1, DNAJA3, DTL, DUSP6, EAPP, EDNRA, EEF1D, EFNB2, EIF4G1, EIF5A, ELANE, ENTPD4, ESR1, FBLN5, FBN2, FBXO11, FEN1, FIS1, FMOD, FOXE1, FOXJ3,
FOXO1, FRY, FUT1, FXYD6, GAB2, GALNT6, GAS1, GAS7, GOLGA8A, GOLGA8H, GPRASP1, HEATR1, HELLS, HNRNPA1, HNRNPAB, HSD17B6, HSPA1A, IGF1, IGFBP2, IL1R2, IMP4, INHBA, INSR, ISLR, ISOC1,
JAM3, KCND3, KCTD12, KIF14, KLK6, KRT7, LAMA3, LAMP5, LDB2, LGALS3BP, LGR4, LSM5, LTB, LUM, LY6E, LYZ, MATN2, MBOAT2, MBP, MEOX2, MFAP2, MFAP5, MGP, MKI67, MLLT11,
MLPH, MMP9, MPPED2, MSLN, MSMB, MT1E, MTUS1, MYBPC1, MYH10, NBEA, NCAPD3, NEFH, NEFM, NETO2, NFATC3, NID2, NLGN4X, NOTCH2NLA, NPIPB3, NR2F2, NRCAM, NUP62, OLFM1, OPN3, ORC6,
OXA1L, PAFAH1B1, PAXBP1, PAXIP1, PCLAF, PCNA, PDGFRL, PDLIM5, PDZD2, PFAS, PGAP1, PHTF2, PIK3C2B, PKIA, PLAC8, PLK1, PNMA8A, PNN, POLE2, POP7, POSTN, PPFIBP1, PRP4K, PSMA3, PTCH1,
PTPN13, PTPRE, PXDN, RAB11FIP1, RBBP6, RBM26, RBP1, REEP1, RET, RFTN1, RNH1, RPL10, RTN2, RUFY2, RUFY3, S100A11, S100A12, SACS, SAMD4A, SCAF4, SCUBE2, SEMA5A, SFRP1, SIDT2, SIX1,
SLC24A3, SLC25A37, SLC26A2, SLC30A1, SLC35D1, SLC39A6, SLIT2, SMC1A, SNAP25, SOBP, SPARCL1, SPON1, SRD5A1, STON1, STUB1, TAGLN, TCN1, THAP11, TIGAR, TMEM100, TMEM123, TMEM243, TMEM255A, TNS1, TOP2A,
TRIO, TRRAP, TSPAN13, TXNDC9, UCP2, VAMP1, VCPKMT, VDAC1, VPS13A, WASL, WNT5A, WT1, WWTR1, XPO7, ZBTB1, ZBTB20, ZC3H11A, ZC3HAV1, ZFPM2, ZNF551, ZNF586, ZWINT

Down-regulated or lower (246):
INPP4B, FABP4, DAB2, MAP2K5, GDF15, SERPINB6, TPSB2, S100A2, LOX, CKB, MAST4, CD2, PMP22, FGB, CAMK2N1, PLIN3, RIPK2, C2, JUND, VAMP8, EREG, SPINK1, CYP17A1, ANXA11, S100A7,
DDIT4, ELOVL5, SAT1, PLA2G4A, MAPKAPK5, A1CF, CTH, KDELR3, CD209, ADAMTS1, GPC3, TPSAB1, SERPINI1, BPHL, FGFR3, GATM, E2F2, LYN, SOX9, CXCL3, LSS, PBLD, SPATS2L, PITPNC1, HSPA8,
MLF1, KRT81, MICA, ADK, S100A10, EMP1, ZNF165, CEACAM5, JCHAIN, F3, ELL2, RNASE6, CAST, CPE, SORT1, GLUL, RAB32, CXCL10, PPP1R10, ALDOC, DDIT3, AKR7A2, CDKN1A, TNFRSF11B, CEACAM6,
SLC6A14, EZR, PLTP, SPRR1B, RRS1, TM4SF1, DRAM1, DLK1, SPRR3, REG3A, RFNG, SH3GLB2, ASPH, CPA3, GRB7, CA2, CCNB1IP1, NMU, TUBB2A, MAP7, HERPUD1, ATF3, IDI1, KRT6B, TTR,
GREM1, KRT15, MAN1A1, CD69, EYA1, GNG11, SCD, STC1, TOX3, CHAC1, ALDOB, S100A9, DUSP3, RAP1B, SKAP2, CIB1, CXCL11, HMGCL, AHCYL1, KRT6A, CD8A, CCL20, RRAGA, CCN5, KRT5,
DRC9, HLTF, TNFAIP1, LTBP1, NHERF1, OPTN, IDO1, PI3, PEBP1, COMMD3, SNX11, PFKP, FGG, TMEM47, GEM, SLC6A8, SSX1, ASNS, AFP, PDZK1IP1, SPP1, LEFTY1, ADIRF, MSMO1, SPRR2B,
DNAJC12, WBP2, CST3, SREBF2, ANXA1, ECI2, CCL5, RNASE1, MAN2A1, SQLE, R3HDM4, SQSTM1, DAXX, GPX4, SLC7A11, KYNU, APH1B, REG1A, P4HTM, PF4, SPRR1A, FADS3, REEP5, HEBP1, DUSP1,
HMGCS1, NEU1, AREG, MYO6, TTLL1, CD74, FAM117A, KRT13, PEG10, PERP, ACE2, MAGEA3, GNAS, SERPINB1, GSTA1, PITX1, TP63, SPATA20, SRC, LAMP3, CEBPB, NFE2L2, AKR1C3, GJA1, SATB2,
GMPR, STAP2, PEA15, PDP1, DHCR24, DEFB1, HDAC9, CRYL1, KRT16, CFB, ADH5, FXYD2, SFN, SIRT3, CXCL2, RCAN1, DMBT1, SLC37A4, NARF, RHOB, F13A1, DNAJC6, FGFR4, PIGR, CNN3,
PHYH, TSC22D2, FOXF2, DSP, PIR, MCTP1, PDLIM1, ICA1, SEL1L3, PRKAB1, PCK2, IL7R, DKK1, NDFIP1, BLVRB, NR3C1, DUSP10, LAP3, IL15RA, RCAN2, NDRG1
